Organism: Homo sapiens
Source: Enrichr library LINCS L1000 Chem Pert
Set type: genes differentially expressed after treatment with a drug or compound
Resource: https://clue.io/

Up-regulated or higher (34):
ARNT2, BTG3, CALML5, CCL2, CEACAM6, CXCL10, CXCL11, CXCR4, DKK1, DLC1, ECM1, EDN1, FGF13, FILIP1L, GABRP, GNA15, GREM1, INHBA, IRS2, KRAS, MAFF, MAP7, MMP1, MSMB, MTSS1,
PCSK1, PLA2G4A, PLAGL1, PROM1, PXDN, QPCT, SERPINB2, SULF1, WEE1

Down-regulated or lower (40):
- AKR1C3 (aldo-keto reductase family 1 member C3)
- SORD (sorbitol dehydrogenase)
- UCP2 (uncoupling protein 2)
- EPHX1 (epoxide hydrolase 1)
- FGB (fibrinogen beta chain)
- ASNS (asparagine synthetase (glutamine-hydrolyzing))
- BHLHE41 (basic helix-loop-helix family member e41)
- FGG (fibrinogen gamma chain)
- PLAAT4 (phospholipase A and acyltransferase 4)
- NMB (neuromedin B)
- PLTP (phospholipid transfer protein)
- ALDOC (aldolase, fructose-bisphosphate C)
- TPMT (thiopurine S-methyltransferase)
- PLOD2 (procollagen-lysine,2-oxoglutarate 5-dioxygenase 2)
- FAM162A (family with sequence similarity 162 member A)
- MAFB (MAF bZIP transcription factor B)
- ENO2 (enolase 2)
- ASS1 (argininosuccinate synthase 1)
- HP (haptoglobin)
- ATP6V0E2 (ATPase H+ transporting V0 subunit e2)
- GLDC (glycine decarboxylase)
- NIBAN1 (niban apoptosis regulator 1)
- RPL37A (ribosomal protein L37a)
- DDIT4 (DNA damage inducible transcript 4)
- MAF (MAF bZIP transcription factor)
- PGM1 (phosphoglucomutase 1)
- ZCCHC24 (zinc finger CCHC-type containing 24)
- GCLM (glutamate-cysteine ligase modifier subunit)
- ATP6V0E1 (ATPase H+ transporting V0 subunit e1)
- AK4 (adenylate kinase 4)
- POPDC3 (popeye domain cAMP effector 3)
- SELENOP (selenoprotein P)
- ALDOA (aldolase, fructose-bisphosphate A)
- NR3C1 (nuclear receptor subfamily 3 group C member 1)
- CXCL8 (C-X-C motif chemokine ligand 8)
- CTSH (cathepsin H)
- BNIP3 (BCL2 interacting protein 3)
- MX2 (MX dynamin like GTPase 2)
- C3 (complement C3)
- MT1X (metallothionein 1X)

Set: LJP006 HA1E 24H-QL-X-138-0.12
